Gene list: AE-94-OX50_0.01uM
Species: Homo sapiens
Database: Harmonizome dataset NIBR DRUG-seq U2OS MoA Box Gene Expression Profiles
Description: Dose=0.01uM, N-(2,6-Dichloro-pyridin-4-yl)-2-{3-[2-(4-methyl-piperazin-1-yl)-2-oxo-ethyl]-2,4-dioxo-3,4-dihydro-2H-quinazolin-1-yl}-acetamide, S1PR2 antagonist;S1PR4 antagonist targeting S1PR4 (Novartis, 59317685)
Link: https://pubchem.ncbi.nlm.nih.gov/compound/59317685
Set type: drug perturbation
Association: gene-drug perturbation associations by differential expression of gene following drug perturbation
Measurement: gene expression by RNA-seq

Increased expression (23):
- NDUFB11 (NADH:ubiquinone oxidoreductase subunit B11)
- FAU (FAU ubiquitin like and ribosomal protein S30 fusion)
- TMEM258 (transmembrane protein 258)
- UQCR10 (ubiquinol-cytochrome c reductase, complex III subunit X)
- RPL31 (ribosomal protein L31)
- NDUFB6 (NADH:ubiquinone oxidoreductase subunit B6)
- PTTG1 (PTTG1 regulator of sister chromatid separation, securin)
- RPS13 (ribosomal protein S13)
- MRPL51 (mitochondrial ribosomal protein L51)
- CDC20 (cell division cycle 20)
- MYL12B (myosin light chain 12B)
- GGT1 (gamma-glutamyltransferase 1)
- RPL19 (ribosomal protein L19)
- RPLP2 (ribosomal protein lateral stalk subunit P2)
- COX4I1 (cytochrome c oxidase subunit 4I1)
- NDUFS5 (NADH:ubiquinone oxidoreductase subunit S5)
- PSMB6 (proteasome 20S subunit beta 6)
- RPL28 (ribosomal protein L28)
- RPL23 (ribosomal protein L23)
- COX5B (cytochrome c oxidase subunit 5B)
- NDUFA11 (NADH:ubiquinone oxidoreductase subunit A11)
- NDUFS6 (NADH:ubiquinone oxidoreductase subunit S6)
- RPL35 (ribosomal protein L35)

Decreased expression (8):
- VPS72 (vacuolar protein sorting 72 homolog)
- PHGDH (phosphoglycerate dehydrogenase)
- AFG3L2 (AFG3 like matrix AAA peptidase subunit 2)
- HNRNPA2B1 (heterogeneous nuclear ribonucleoprotein A2/B1)
- CLU (clusterin)
- SPARC (secreted protein acidic and cysteine rich)
- KPNB1 (karyopherin subunit beta 1)
- TNFRSF1A (TNF receptor superfamily member 1A)
